Gene set: Rosiglitazone_LS 180
Species: Homo sapiens
Database: Harmonizome dataset Tahoe Therapeutics Tahoe 100M Perturbation Atlas
Description: Rosiglitazone perturbation in LS 180 cell line (Tahoe Therapeutics)
Set type: drug perturbation
Association: gene-drug perturbation associations by differential expression of gene following drug perturbation
Measurement: gene expression by RNA-seq

Increased expression (100):
HSPA5, HSP90AB1, HSP90B1, EREG, TXNIP, FAM13A, FTH1, RNF145, PABPC1, GAPDH, MDM2, GOLGA4, WAC, HSPD1, RBM39, PPP2R2A, RBPJ, KDM3A, TNFRSF10B, GFPT1, NUP58, GARS1, RAB3GAP1, NPM1, UBA6,
RAB1A, ANKRD11, KMT2E, TFG, ZNF292, WDR45B, EEF2, CAB39, HNRNPA1, FNBP1L, MATR3, GAREM1, YME1L1, DDIT4, NAMPT, GPCPD1, PTBP3, USP3, P4HA1, COPA, PDIA3, ANXA1, DSPP, OGA, MED13L,
COG5, HSPA9, DHX15, CEACAM5, EIF1, ARHGAP12, KDM6A, ITGA6, TES, NCKAP1, IBTK, SEC23A, PUM1, PRRC1, NEK7, RALGPS2, RLF, SPAG9, TXNRD1, RREB1, CTNNB1, PCK1, YBX1, PPP1CB, RAD21,
OXSR1, KIF5B, RPL3, CCNL1, HELZ, PSMD14, LDHA, EIF3A, ZFAND3, TM9SF3, CNOT1, PRRC2C, GDF15, HERPUD1, VEGFA, TSC22D2, TNKS, S100P, MXI1, ARHGAP26, NCOR1, B3GNT5, PIK3C2A, DENND4C, YTHDC1

Decreased expression (100):
NPSR1, NALF1, ATP1B1, FAT1, PTPRK, CEMIP, VCL, GMDS, ANTXR2, CD55, SLC12A2, TMSB10, ONECUT3, MYO1E, AGAP1, GRIN2B, TPT1, EXT1, CADPS, PITPNC1, SMYD3, GREB1L, RNF217, ZBTB20, ALCAM,
FHIT, PATJ, ACTG1, PDE4D, FRMD5, IMMP2L, SLC35F3, RAD51B, AHNAK, CCSER1, EGFR, LAMA4, MAML2, PSD3, SAMD5, EXOC4, SLCO1B3-SLCO1B7, NRXN3, PPARG, MAML3, ACTN4, FOXP1, LPP, ATXN1, ASPH,
PTMA, ZSWIM6, ITPR2, MBD5, MGAT5, PTPRB, DENND1A, GPHN, PALLD, PARD3B, TAS2R14, B4GALNT3, SH3D19, NEBL, TNS4, THSD4, RPL35A, ST3GAL1, RIN2, MBNL1, NAB1, LRCH1, SOX4, MECOM, POF1B,
SPTBN1, ANK3, MUC5AC, PCDH9, NFIA, PRG2, F3, BACE2, MYO1D, PPP3CA, PLCB1, KDM4C, PDLIM5, TRAPPC9, MPRIP, SLC2A1, BCAT1, TPM4, LOC102724023, FLNB, SLC7A11, NBEAL1, ITGA2, SLCO1B3, PKP2
